Organism: Mus musculus
Source: Enrichr library SysMyo Muscle Gene Sets
Set type: genes differentially expressed in disease samples or models against controls
Resource: http://sys-myo.rhcloud.com/

Up-regulated or higher (169):
Frat2, Mgat4a, Lrg1, Pttg1ip, Ngp, Fam110d, Sesn1, Bcl3, Mt2, Arrdc2, Gramd1a, Jak1, Zfp871, Ikzf4, Pfkfb4, Lcn2, Ubr2, Jade2, Rnf169, Cdkn1a, Map2k3os, Jmjd1c, Slc25a25, Slc39a14, Hbegf,
Ankrd9, Mideas, Mtmr12, Map3k6, Cebpd, Timp3, Tgm2, Rgcc, Pim3, Tmem52, Dmd, Ca4, Abcc4, Apold1, Zfp462, S100a9, Flt1, Fgl2, Togaram2, Osmr, Taf4b, Acer2, Fam168a, Glul, Ttn,
Slc43a3, Sf3b1, Gdpd3, Ddit4, Fam117b, Etl4, Mbd1, Slc10a6, Depp1, Adcy9, Rell1, Bmp4, Zfp36, Il17ra, Stimate, Galnt15, Pex10, Zbtb20, Pnmt, Phka2, Mt1, Cab39, Rhob, Gpr146, Nfkbiz,
Pcnt, Med26, Gck, Ddx6, Csf2rb, Igfbp3, Icam1, Otog, Sugp1, Klf15, Serpina1c, Ackr1, Ankrd1, Arid5a, Tsc22d3, Gabrr2, Adamts9, Map3k8, Gadd45a, Grp, Pla2g4e, Ankrd2, Agfg2, Plin4, Nfkbia,
Trp53inp1, Tacc2, Usp54, Fhip2a, Klhl40, Cpeb3, Noct, Kcnk1, 4930486L24Rik, Socs3, Rai1, Faap100, Usp53, Fibin, Tns1, Ptpn1, Tm6sf2, Gucd1, Slc7a8, Selp, Hr, Kdm6b, Ip6k3, Tmem252, Ccnl1,
Filip1, Myog, Zbtb16, Fzd4, Ampd3, Alb, Lpin1, Adm, Stc2, Sphk1, Dennd3, Wasf2, Gab1, Csf2rb2, Tet2, Il15ra, Cth, Sema4c, Csf3, Prodh, Mafb, Slc3a2, Tob2, Flnc, Mn1,
Nr2c2, Osr1, Chd7, Tfcp2l1, Fyco1, Ifit1, S100a8, Nrip1, Rnf144b, Sec24a, Dst, Prom1, Rabif, Bach1, Lncpint, Inhbb, Pdpr, Prkch, Lgals3

Gene list: MGS1445 Murine quad growth hormone treated v untreated GSE14710
Study: GSE14710
